# LJP009 A375 24H-tanespimycin-10

Organism: Homo sapiens
Source: Enrichr library LINCS L1000 Chem Pert
Set type: genes differentially expressed after treatment with a drug or compound
Resource: https://clue.io/

Up-regulated or higher (125):
ABCC1, ADIRF, AHCY, ALCAM, AOX1, ASS1, ATF3, BASP1, BBX, BEX4, C1QB, CBLB, CCND2, CCNG1, CCNG2, CD55, CD74, CDK7, CDKN1A, CES2, COL3A1, COX7C, CST3, CYFIP2, DCN,
DDB2, DDIT3, DUSP1, EFEMP1, EIF5A, ELP1, EPS8L2, ERBB2, FADS3, FAS, FBLN1, FDXR, FLRT2, FOLR1, FXR1, FZD6, GAS6, GDPD5, GJA1, GLUD1, GLUL, GOLGB1, H2AC6, HLA-DPA1, HLA-DQA1,
HLA-DRA, HLA-DRB1, HLA-E, HSPA1A, HSPA4L, HSPA8, HSPA9, HSPB1, INPP1, JAM3, JUND, KAZN, KIZ, KRT13, KRT17, KRT7, LCN2, LRPPRC, LTBP4, MFAP5, MYO6, NAP1L1, NEFH, NIPSNAP1, NME4,
NNT, NRCAM, NUPR1, ODC1, OLFM4, OSBPL9, OSR2, PBX3, PCBD1, PIR, PLCB4, PLSCR3, PTGER4, PTP4A1, RCN1, RETREG1, RGS1, RGS2, RHOV, RPL27A, RPL38, RPS27L, RRAD, SCCPDH, SESN1,
SH3YL1, SIK1, SKIC3, SLC22A5, SLC48A1, SLPI, SNHG32, SNX6, SORD, SOX4, SRGN, SSPN, ST13, STOM, STS, SULF1, TAX1BP3, TOMM20, TRIM22, TRIM29, TRIM8, TRIP6, YPEL5, ZMAT3, ZNF185

Down-regulated or lower (155):
ABHD17A, ADM, ALDH1A3, AMIGO2, APOBEC3B, AREG, ARHGDIA, ASPH, ATXN1, AURKB, BRCA1, C4BPA, CA12, CAPZB, CCL20, CCNA2, CCND1, CCND3, CCNE2, CCNF, CD24, CD36, CDC6, CDCA4, CEMIP2,
CENPU, CHRNA9, CILP, CNR1, COL4A1, COL4A2, COL9A3, CXCL14, DCBLD2, DCK, DIPK1A, DKK1, DNAJC22, DPYSL3, DTL, DUSP4, DUSP6, EDNRB, EGR3, EIF5, ELK3, ENC1, ENO1, EREG, ETV1,
EXOSC4, F3, FABP5, FABP7, FAM3C, FEN1, FGG, FOSL1, FOXG1, FZD7, GABRA2, GEM, GINS2, GLRX, H2AZ1, HEY1, HLA-DMA, HMGA2, HOPX, IER2, IER3, IGHD, IGHM, IGSF3, IL13RA2,
IMPA2, JCHAIN, JPT1, KRT10, LAMB1, LEF1, LIF, LMO4, LOC100505650, LOC728855, LPL, LZTS1, MAGEA12, MAGEA3, MAGEA6, MARCKSL1, MAT2A, MCF2L, MELK, MLLT11, MMD, MSX1, NES, NETO2, NID1,
NPTX1, NRGN, NRN1, NRP1, NTS, PCSK1, PDP1, PHLDA1, PHLDA2, PLIN2, PLN, PLP1, PMP22, POLE2, PSRC1, PTPN12, RAB20, RNF128, RRM2, S100A7, SCGB2A1, SEPTIN9, SFRP1, SHCBP1, SLA,
SLC11A2, SLC16A3, SLC20A1, SNX7, SOBP, SORL1, SPRY4, SPTSSA, SRPX, STX1A, SYNCRIP, TACC1, TCL1A, TCTN1, TFF3, TFPI, TGFBI, THY1, TIPARP, TLR4, TM4SF1, TMX1, TNC, TSPAN5, TUBB4B,
TYRP1, UBE2C, USP1, VGLL4, WWTR1
